Set: EX229_Hs 766T
Species: Homo sapiens
Database: Harmonizome dataset Tahoe Therapeutics Tahoe 100M Perturbation Atlas
Description: EX229 perturbation in Hs 766T cell line (Tahoe Therapeutics)
Set type: drug perturbation
Association: gene-drug perturbation associations by differential expression of gene following drug perturbation
Measurement: gene expression by RNA-seq

Increased expression (100):
MTSS1 KCNMA1 SLC35F3 HSP90AB1 PALM2AKAP2 RAI14 AHNAK MACF1 ASPH CD44 FNDC3B HSP90AA1 NRIP1 NFATC2 PLEC ENO1 PDE4D CANX LAMC2 EXT1 TPM3 APLP2 ITGA2 TPT1 ST3GAL6
GBE1 HNRNPA2B1 SIK3 PTK2 RASAL2 NAV2 ADAMTS16 HERC4 CSNK1A1 DOCK5 HIVEP2 KIAA1217 NPM1 OSMR ABL2 MYH9 HSPA8 NAP1L1 ANXA2 CAPN2 SMAD3 ARRDC3 SEPTIN9 BCAR3 FNIP1
CDH11 RPL12 MYOF EIF3A PRELID2 HNRNPU HSPH1 AMOTL1 PRRC2C ASAP1 KLF5 FLNB DST TRIO THSD4 DNAJC5 CYSTM1 GOLGB1 DCBLD2 F3 RRBP1 CDCP1 PPP1R15A TXNIP RABGAP1L
STAT1 ZSWIM6 HSPD1 LAMC1 DNAJC3 RAB10 ATP2B1 BMAL2 GNB1 LDHA PSD3 EEF1A1 CDK6 ARHGAP26 AGAP1 EIF2AK2 FAM107B TOP1 ANKRD28 GNPDA1 ZC3H11A ADAM19 BARX2 SEMA3C STK4

Decreased expression (100):
- TIMP3 (TIMP metallopeptidase inhibitor 3)
- NDRG1 (N-myc downstream regulated 1)
- CD55 (CD55 molecule (Cromer blood group))
- IGF2 (insulin like growth factor 2)
- TMSB10 (thymosin beta 10)
- GAPDH (glyceraldehyde-3-phosphate dehydrogenase)
- PTMA (prothymosin alpha)
- POTEF (POTE ankyrin domain family member F)
- SULF1 (sulfatase 1)
- RICTOR (RPTOR independent companion of MTOR complex 2)
- FOXO1 (forkhead box O1)
- GNAS (GNAS complex locus)
- MEF2A (myocyte enhancer factor 2A)
- RBM39 (RNA binding motif protein 39)
- STC1 (stanniocalcin 1)
- PHLDB2 (pleckstrin homology like domain family B member 2)
- FTH1 (ferritin heavy chain 1)
- GPRC5A (G protein-coupled receptor class C group 5 member A)
- FTL (ferritin light chain)
- CAV1 (caveolin 1)
- CYB5R3 (cytochrome b5 reductase 3)
- WASF2 (WASP family member 2)
- PPDPF (pancreatic progenitor cell differentiation and proliferation factor)
- OGA (O-GlcNAcase)
- HSPG2 (heparan sulfate proteoglycan 2)
- EGR1 (early growth response 1)
- ZMYND8 (zinc finger MYND-type containing 8)
- S100A10 (S100 calcium binding protein A10)
- MT1X (metallothionein 1X)
- SH3BGRL3 (SH3 domain binding glutamate rich protein like 3)
- LMNA (lamin A/C)
- IL1RAPL1 (interleukin 1 receptor accessory protein like 1)
- YBX3 (Y-box binding protein 3)
- MUC5AC (mucin 5AC, oligomeric mucus/gel-forming)
- UBE2B (ubiquitin conjugating enzyme E2 B)
- SERINC3 (serine incorporator 3)
- H1-0 (H1.0 linker histone)
- WSB1 (WD repeat and SOCS box containing 1)
- PNISR (PNN interacting serine and arginine rich protein)
- PLTP (phospholipid transfer protein)
- TMBIM1 (transmembrane BAX inhibitor motif containing 1)
- IFITM1 (interferon induced transmembrane protein 1)
- KLHL24 (kelch like family member 24)
- RPS25 (ribosomal protein S25)
- RAB6A (RAB6A, member RAS oncogene family)
- KDM5B (lysine demethylase 5B)
- POLR2A (RNA polymerase II subunit A)
- KDM3A (lysine demethylase 3A)
- BCL2L1 (BCL2 like 1)
- KDM6A (lysine demethylase 6A)
- KRT17 (keratin 17)
- ITGB4 (integrin subunit beta 4)
- RB1CC1 (RB1 inducible coiled-coil 1)
- PLAC8 (placenta associated 8)
- ITCH (itchy E3 ubiquitin protein ligase)
- CNRIP1 (cannabinoid receptor interacting protein 1)
- TNRC6B (trinucleotide repeat containing adaptor 6B)
- CTSD (cathepsin D)
- TMSB4X (thymosin beta 4 X-linked)
- RPL35A (ribosomal protein L35a)
- AKAP9 (A-kinase anchoring protein 9)
- HLA-E (major histocompatibility complex, class I, E)
- HP1BP3 (heterochromatin protein 1 binding protein 3)
- BNIP3L (BCL2 interacting protein 3 like)
- BSG (basigin (Ok blood group))
- FSCN1 (fascin actin-bundling protein 1)
- RPS21 (ribosomal protein S21)
- UBE2H (ubiquitin conjugating enzyme E2 H)
- HLA-B (major histocompatibility complex, class I, B)
- RPLP1 (ribosomal protein lateral stalk subunit P1)
- PFN1 (profilin 1)
- HBP1 (HMG-box transcription factor 1)
- TAX1BP1 (Tax1 binding protein 1)
- CBFA2T2 (CBFA2/RUNX1 partner transcriptional co-repressor 2)
- LAMA5 (laminin subunit alpha 5)
- CNNM2 (cyclin and CBS domain divalent metal cation transport mediator 2)
- ARL6IP1 (ARL6 interacting reticulophagy regulator 1)
- GOLPH3L (golgi phosphoprotein 3 like)
- FOXO3 (forkhead box O3)
- S100A11 (S100 calcium binding protein A11)
- PALLD (palladin, cytoskeletal associated protein)
- MEF2D (myocyte enhancer factor 2D)
- CD99 (CD99 molecule (Xg blood group))
- NECTIN1 (nectin cell adhesion molecule 1)
- SMIM14 (small integral membrane protein 14)
- EPB41L1 (erythrocyte membrane protein band 4.1 like 1)
- PTTG1IP (PTTG1 interacting protein)
- NT5C2 (5'-nucleotidase, cytosolic II)
- MINDY2 (MINDY lysine 48 deubiquitinase 2)
- ARF4 (ARF GTPase 4)
- CST3 (cystatin C)
- ATP5F1B (ATP synthase F1 subunit beta)
- PAN3 (poly(A) specific ribonuclease subunit PAN3)
- SPINK5 (serine peptidase inhibitor Kazal type 5)
- PNRC1 (proline rich nuclear receptor coactivator 1)
- S100A6 (S100 calcium binding protein A6)
- RNF38 (ring finger protein 38)
- ALDH3A1 (aldehyde dehydrogenase 3 family member A1)
- PTEN (phosphatase and tensin homolog)
- S100A4 (S100 calcium binding protein A4)
